Organism: Homo sapiens
Source: Harmonizome dataset CM4AI KOLF21J CRISPRi Gene Perturbation Atlas
Set type: gene perturbation
Association: gene-gene perturbation associations by differential expression of gene A following perturbation of gene B
Measurement: gene expression by RNA-seq

Increased expression (309):
ALK, ZEB2, TTC21A, PCDHB4, NOXO1, ACVR1C, TRPC6, SLC25A45, DUSP15, DUSP19, DCDC1, TEF, KCNJ4, DSG3, NXPH3, CYP2E1, SCN2A, PDE6G, PDE6A, EGFLAM, TNFRSF13C, TNFRSF13B, ARID3C, SLC6A2, SLC6A3,
SLC5A4, COLEC11, SCGN, MS4A4A, NIPSNAP3B, SPOCD1, EML3, S100A4, LGR6, IDUA, HEPHL1, LRRC61, OXT, MPZ, PTCHD4, ATP1A4, AIPL1, TDO2, CAB39L, FAM9B, COPZ2, ATP8B3, DPPA3, AKR1C1, FABP6,
MYCT1, TGFB3, ARSD, TNFAIP6, ABCG4, TNS4, PARP10, CUBN, SERPINF2, KCNE4, CRIP2, KIAA1755, ZC3H11A, SPMAP2L, FKBP6, VN1R1, SIM1, UNC5CL, ZNF222, DPP7, PKD2L1, MYZAP, TFF3, ZSCAN31, IMPG2,
SMTNL1, OSTN, EFNB1, UCMA, OTOF, CHD9NB, SAXO4, TMA7B, SHISAL2A, UBE2L5, LRMDA, TAFA1, TERB1, SPACDR, TAFA3, CARMIL3, LRATD1, NAA80, STAC3, ATP6V1G2, ZSWIM1, AKR1D1, TINF2, DDX60L, ACOT1,
DDX43, CPNE5, FAM3B, GPR3, ATG2B, PLVAP, SIX3, INHBC, CALCA, CATSPER4, KCNAB2, NPIPB7, LRRC73, LRRC72, SAMD14, C5, GSC, FOXI3, PIWIL4, SPARCL1, C1QTNF3, GHRHR, REC114, TLR5, INHBA,
BLOC1S3, C22orf15, HAMP, INSM1, GPR62, PLAT, SPATA45, TTLL10, DYDC1, LCNL1, SYNM, SDR42E2, CLIC2, CLC, PCDHGB1, RPA4, SNCB, SPTBN5, OTOP2, AASDH, KCNK7, VILL, CDC42EP1, DNAJB13, BCL3,
AMIGO2, MUC13, PCDHGA6, SLA, KCTD21, GLDN, HSD17B8, F2RL2, CLEC4C, SLC47A1, FRAT1, PDZRN4, GET4, LIMCH1, CTAGE15, EFCAB3, HSD17B13, HCRT, UBQLNL, KLHL6, SLCO2A1, CCDC183, TSPAN16, NANOGNB, TNNI3K,
KIF19, IRX1, NLRP2, KCNA2, LPO, ZGLP1, GCNT7, CBR3, COL12A1, ZNF540, OR10G3, VPREB3, STK32A, GLRB, ITGA9, ACRBP, BTBD16, TRHR, DHRS9, CHST1, CYGB, FXYD1, VAV1, SIGLEC11, SLC34A2,
NPM2, VSTM1, NUTM2B, FZD1, CHIT1, SYT7, SDR42E1, PRSS50, HK3, ZMYND15, AMER2, SLC4A3, LIF, REEP1, TAP1, TICAM2, NPAS2, ZC3H12A, ROM1, DLX2, SLITRK3, STRC, CCDC88B, MRPL12, LRRC2,
NCSTN, PRADC1, UQCC6, ACSL1, TMC1, LAMB2, NPIPB4, TGFB1, FOSL1, ZNF100, QTRT1, CPSF7, MORN2, ANKRD13B, SLC16A13, CDHR1, NPR1, DAGLA, AXIN1, H2AC20, FUT8, PGPEP1, ZNF16, BCS1L, H2BC21,
C1GALT1, MRPS31, TSHZ2, SRI, ZNF688, CCDC112, IL18, TMEM154, COL23A1, CLSTN1, LMCD1, FAM133B, IKBKE, ATP5F1C, RPS3, VAMP2, MCM3, PILRB, FBXO2, MINPP1, EPPK1, CARD10, PCTP, INSYN2A, IRAG1,
MTERF2, COXFA4, TADA2B, TRABD2B, MRPS33, PCBP4, ZNF384, SART1, PSMB9, PPAN, DGKD, ARF3, AHCYL2, GOLM2, ETV4, PCOLCE, ZNF775, LENG8, FKBP1A, MVK, SHKBP1, SMIM26, SDCCAG8, SCAMP1, TUBB3,
MMAB, ITGA2, DNAJC19, GAS2L3, ATP8A1, AGBL5, TERF2IP, SAP18, ANKRD46

Decreased expression (136):
PPP1R15A ZSCAN20 TATDN3 KCNE5 CCDC33 RUMY4 RASIP1 ANKRD45 ST3GAL6 ALDH1A3 MAP4K1 C5orf47 FAM217A KCNK17 NATD1 ADAMTS4 PACSIN1 TOX2 SENP8 LENG9 SPDYA PLEKHG4 ELF3 PTPRE ZNF287
TRIM68 NAGPA GAS6 ACTG2 CRB2 SOX15 CGREF1 CPT1A COLGALT1 ARID4A PLCXD2 NUDT8 NAGS PKHD1 PAQR6 LRRC45 C19orf85 LRRK1 DKKL1 PCDH19 SIT1 EME1 NPIPB2 LRP2BP ENTPD2
SMIM29 GPHA2 NAT9 CNBD2 DLEC1 ZNF382 PDK2 TMEFF2 ZNF527 FOS PYY SPRYD3 CPLX2 LRIG3 PLBD2 CCDC32 ANKMY1 GPN3 P3H3 IGSF9 ESRP2 PRKCD TM9SF1 USP14 GNA11
METTL26 PGCKA1 HARS2 ZNF747 RHBDF1 TMEM106B SKIC8 TADA1 ITGA3 MSH5 RNF111 YES1 NKIRAS1 CKAP5 CCDC71L SSNA1 LRRC8D ZBED5 DCUN1D2 PNPLA2 MUC3A TAF5 NRIP3 ZBTB45 POLR3GL
GPR176 COQ3 SLC2A12 RNF216 NCKAP1 RAI14 MAD2L1BP NKD1 ALAD ZNF284 PIK3AP1 SPACA6 FBXO44 ABCD4 TEDC2 RPS27 CDC20 GNG4 SEMA4D GLS CELSR1 DIXDC1 HK2 SGO1 FNIP2
ADAMTS1 FKBP5 ROBO2 PHB2 ECHDC1 RPRD2 ZNF460 MARCHF7 SBNO2 PROSER1 TBL1X

Set: DSN1
DSN1, MIS12 kinetochore complex component. This gene encodes a kinetochore protein that functions as part of the minichromosome instability-12 centromere complex. The encoded protein is required for proper kinetochore assembly and progression through the cell cycle. Alternative splicing results in multiple transcript variants. [provided by RefSeq, Feb 2009] (NCBI Entrez Gene Database, 79980)
